CRCGN015_MCF10A.WT.HP_24H:K05
Homo sapiens, Harmonizome dataset Carcinogenome Chemical Perturbation Carcinogenicity Signatures

dimethoxane 32.93 um perturbation at 24 h in MCF10A.WT.HP (Carcinogenome)

Set type: small molecule perturbation
Association: gene-small molecule perturbation associations by differential expression of gene following small molecule perturbation
Measurement: gene expression by L1000 assay

Increased expression (156):
MAPKAPK5, COMP, AXIN1, DIPK1A, COL11A1, APBB2, FCHO1, SOCS2, CPSF4, PIK3CA, TEAD3, SMIM40, IGHMBP2, GRB7, LAMA5, DDX10, GAS6, TAF1B, HSD17B14, TMEM160, TENT4A, BRD7, TRIM39-RPP21, AEBP1, TRPM2,
PODXL2, GSDMB, PACSIN3, LIMD2, DHX35, CASP10, THBS3, ABCF1, PPARD, MUC2, ADGRB2, NOC4L, EDN1, DCAF15, KCNN3, PRR7, PDE9A, ACE, SLC25A13, CLCNKB, CACNA1H, ERCC2, PRKCG, ATP6V1B1, MMP23B,
BGLAP, ANTKMT, EMILIN1, IPO13, TNFRSF25, AMH, EGF, MICALL2, KCNJ10, IRF3, SEMA6B, HOXD11, USP2, ISYNA1, GPR132, IRX4, TNFRSF17, SCRT1, ZC3H12A, CHST15, RHBDF2, CDK10, CNN1, GHR, TERT,
TM4SF20, LOC102724023, CLDN16, BYSL, WWC1, GRK1, CAPN10, EPYC, WDR46, PNOC, LCN1, POLE, RNF43, CCDC81, GMPS, GREM1, GCAT, SMARCB1, TRPM8, MZB1, BAK1, ANKRD37, ROBO4, NOTCH1, DNASE1,
SAFB, KLHL11, MLLT1, LFNG, RFX1, WNT6, ABL2, KIAA0040, RUVBL1, RIPK4, CLDN3, CNTN1, UBTF, TWNK, SMTN, CNPY3-GNMT, TPRA1, GADD45A, ADM2, KISS1, LILRB5, ASPHD1, TGFB3, CLN3, MAP3K11,
H1-3, ARHGAP4, EIF5A2, STRN4, CRYBA2, TNF, PHF10, PPP2R3B, CACNA1B, MNS1, NT5DC3, NDC80, RGS14, ABCB8, RENBP, DRC11, CIAO3, PALM, RGS16, RNASE12, PTK2B, DHX16, CNPY3, PRSS50, SOX18,
AHDC1, REG3A, ARL15, DOCK3, MUC16, REG1B

Decreased expression (106):
- DYNLT3 (dynein light chain Tctex-type 3)
- PRPF4 (pre-mRNA splicing tri-snRNP complex factor PRPF4)
- FABP5 (fatty acid binding protein 5)
- TIMP1 (TIMP metallopeptidase inhibitor 1)
- VDAC1 (voltage dependent anion channel 1)
- OXA1L (OXA1L mitochondrial inner membrane insertase)
- RNF167 (ring finger protein 167)
- CD58 (CD58 molecule)
- DNAJA3 (DnaJ heat shock protein family (Hsp40) member A3)
- CD81 (CD81 molecule)
- TIMM9 (translocase of inner mitochondrial membrane 9)
- MAP4K4 (mitogen-activated protein kinase kinase kinase kinase 4)
- IARS2 (isoleucyl-tRNA synthetase 2, mitochondrial)
- POLE3 (DNA polymerase epsilon 3, accessory subunit)
- MSN (moesin)
- MSMO1 (methylsterol monooxygenase 1)
- SNX3 (sorting nexin 3)
- MTERF3 (mitochondrial transcription termination factor 3)
- MLLT11 (MLLT11 transcription factor 7 cofactor)
- SDHB (succinate dehydrogenase complex iron sulfur subunit B)
- FOSL1 (FOS like 1, AP-1 transcription factor subunit)
- TMEM9B (TMEM9 domain family member B)
- ITPRID2 (ITPR interacting domain containing 2)
- MRPL17 (mitochondrial ribosomal protein L17)
- TMBIM6 (transmembrane BAX inhibitor motif containing 6)
- TAF12 (TATA-box binding protein associated factor 12)
- UQCC1 (ubiquinol-cytochrome c reductase complex assembly factor 1)
- NDEL1 (nudE neurodevelopment protein 1 like 1)
- HSDL2 (hydroxysteroid dehydrogenase like 2)
- PSMB5 (proteasome 20S subunit beta 5)
- SLC31A1 (solute carrier family 31 member 1)
- CBR3 (carbonyl reductase 3)
- DHRS7 (dehydrogenase/reductase 7)
- ARF4 (ARF GTPase 4)
- MRPS33 (mitochondrial ribosomal protein S33)
- TCTA (T cell leukemia translocation altered)
- INPP1 (inositol polyphosphate-1-phosphatase)
- NDUFA8 (NADH:ubiquinone oxidoreductase subunit A8)
- NLRP2B (NLR family pyrin domain containing 2B)
- RTRAF (RNA transcription, translation and transport factor)
- SGK1 (serum/glucocorticoid regulated kinase 1)
- ATP6V1G1 (ATPase H+ transporting V1 subunit G1)
- WDR83OS (WD repeat domain 83 opposite strand)
- ADGRE1 (adhesion G protein-coupled receptor E1)
- TMED3 (transmembrane p24 trafficking protein 3)
- GTF2E2 (general transcription factor IIE subunit 2)
- PCBD1 (pterin-4 alpha-carbinolamine dehydratase 1)
- RSU1 (Ras suppressor protein 1)
- TENT5A (terminal nucleotidyltransferase 5A)
- PSMB7 (proteasome 20S subunit beta 7)
- MYC (MYC proto-oncogene, bHLH transcription factor)
- LDHD (lactate dehydrogenase D)
- CNIH1 (cornichon family member 1)
- ASAP1 (ArfGAP with SH3 domain, ankyrin repeat and PH domain 1)
- MUL1 (mitochondrial E3 ubiquitin protein ligase 1)
- TMED9 (transmembrane p24 trafficking protein 9)
- MYL6B (myosin light chain 6B)
- HAL (histidine ammonia-lyase)
- GATM (glycine amidinotransferase)
- ATP12A (ATPase H+/K+ transporting non-gastric alpha2 subunit)
- SYPL1 (synaptophysin like 1)
- RRAGA (Ras related GTP binding A)
- TM2D3 (TM2 domain containing 3)
- ELAVL1 (ELAV like RNA binding protein 1)
- SYT2 (synaptotagmin 2)
- ARFIP2 (ARF interacting protein 2)
- KDM3A (lysine demethylase 3A)
- PPP2R3C (protein phosphatase 2 regulatory subunit B''gamma)
- PRDX5 (peroxiredoxin 5)
- MFSD1 (major facilitator superfamily domain containing 1)
- ZNF189 (zinc finger protein 189)
- CYFIP1 (cytoplasmic FMR1 interacting protein 1)
- GGH (gamma-glutamyl hydrolase)
- CCNB1IP1 (cyclin B1 interacting protein 1)
- BDNF (brain derived neurotrophic factor)
- GABARAP (GABA type A receptor-associated protein)
- COTL1 (coactosin like F-actin binding protein 1)
- MPO (myeloperoxidase)
- PYGL (glycogen phosphorylase L)
- SELL (selectin L)
- CBR1 (carbonyl reductase 1)
- CSF3R (colony stimulating factor 3 receptor)
- ZNF184 (zinc finger protein 184)
- RHOA (ras homolog family member A)
- MARF1 (meiosis regulator and mRNA stability factor 1)
- SH3BGRL3 (SH3 domain binding glutamate rich protein like 3)
- GSTA4 (glutathione S-transferase alpha 4)
- SEC31A (SEC31 homolog A, COPII component)
- DDOST (dolichyl-diphosphooligosaccharide--protein glycosyltransferase non-catalytic subunit)
- CLTC (clathrin heavy chain)
- AKIP1 (A-kinase interacting protein 1)
- ADIPOR1 (adiponectin receptor 1)
- TMCO1 (transmembrane and coiled-coil domains 1)
- CST3 (cystatin C)
- DAD1 (defender against cell death 1)
- PLAGL1 (PLAG1 like zinc finger 1)
- IL2RB (interleukin 2 receptor subunit beta)
- GTF2A2 (general transcription factor IIA subunit 2)
- CAB39 (calcium binding protein 39)
- FLT3 (fms related receptor tyrosine kinase 3)
- OXSR1 (oxidative stress responsive kinase 1)
- LRP10 (LDL receptor related protein 10)
- FTL (ferritin light chain)
- YIPF5 (Yip1 domain family member 5)
- VAMP3 (vesicle associated membrane protein 3)
- TSPAN3 (tetraspanin 3)
